LJP005 BT20 24H-torin-2-3.33
Homo sapiens, Enrichr library LINCS L1000 Chem Pert

Set type: genes differentially expressed after treatment with a drug or compound
Resource: https://clue.io/

Up-regulated or higher (73):
- ABHD4 (abhydrolase domain containing 4, N-acyl phospholipase B)
- ADRB2 (adrenoceptor beta 2)
- BACE2 (beta-secretase 2)
- BCL6 (BCL6 transcription repressor)
- BRD2 (bromodomain containing 2)
- C7 (complement C7)
- CBLB (Cbl proto-oncogene B)
- CCDC28A (coiled-coil domain containing 28A)
- CDK5RAP3 (CDK5 regulatory subunit associated protein 3)
- CDKN1C (cyclin dependent kinase inhibitor 1C)
- CITED2 (Cbp/p300 interacting transactivator with ED-rich tail 2)
- CPD (carboxypeptidase D)
- CST1 (cystatin SN)
- CST3 (cystatin C)
- DEPTOR (DEP domain containing MTOR interacting protein)
- DPP4 (dipeptidyl peptidase 4)
- DUSP1 (dual specificity phosphatase 1)
- ECHDC2 (enoyl-CoA hydratase domain containing 2)
- ERBB3 (erb-b2 receptor tyrosine kinase 3)
- FAM117A (family with sequence similarity 117 member A)
- FOXO4 (forkhead box O4)
- FST (follistatin)
- GADD45B (growth arrest and DNA damage inducible beta)
- GAS6 (growth arrest specific 6)
- GBP2 (guanylate binding protein 2)
- GDPD5 (glycerophosphodiester phosphodiesterase domain containing 5)
- GLUL (glutamate-ammonia ligase)
- GOLGA8B (golgin A8 family member B)
- GSDMB (gasdermin B)
- HBP1 (HMG-box transcription factor 1)
- HECA (HECA ribonucleoprotein granule regulator)
- INSIG1 (insulin induced gene 1)
- IRAG2 (inositol 1,4,5-triphosphate receptor associated 2)
- KDM3A (lysine demethylase 3A)
- KDM5A (lysine demethylase 5A)
- KLHL24 (kelch like family member 24)
- LDLR (low density lipoprotein receptor)
- LGALS8 (galectin 8)
- MAN2A1 (mannosidase alpha class 2A member 1)
- MKNK1 (MAPK interacting serine/threonine kinase 1)
- MLPH (melanophilin)
- MXI1 (MAX interactor 1, dimerization protein)
- NAV2 (neuron navigator 2)
- NDRG1 (N-myc downstream regulated 1)
- NEAT1 (nuclear paraspeckle assembly transcript 1)
- NR1D2 (nuclear receptor subfamily 1 group D member 2)
- NR2F6 (nuclear receptor subfamily 2 group F member 6)
- NUPR1 (nuclear protein 1, transcriptional regulator)
- PHF1 (PHD finger protein 1)
- PIK3IP1 (phosphoinositide-3-kinase interacting protein 1)
- PRKCQ (protein kinase C theta)
- PSPH (phosphoserine phosphatase)
- PTGS2 (prostaglandin-endoperoxide synthase 2)
- RALGDS (ral guanine nucleotide dissociation stimulator)
- RETREG3 (reticulophagy regulator family member 3)
- RSRP1 (arginine and serine rich protein 1)
- SAT1 (spermidine/spermine N1-acetyltransferase 1)
- SATB1 (SATB homeobox 1)
- SECISBP2L (SECIS binding protein 2 like)
- SELENOP (selenoprotein P)
- SLC35E2B (solute carrier family 35 member E2B)
- SOX4 (SRY-box transcription factor 4)
- STX1A (syntaxin 1A)
- SYNE3 (spectrin repeat containing nuclear envelope family member 3)
- TOB1 (transducer of ERBB2, 1)
- TPP1 (tripeptidyl peptidase 1)
- TRA2A (transformer 2 alpha homolog)
- TSC22D3 (TSC22 domain family member 3)
- TXNIP (thioredoxin interacting protein)
- VAV3 (vav guanine nucleotide exchange factor 3)
- VCAN (versican)
- WDTC1 (WD and tetratricopeptide repeats 1)
- YPEL5 (yippee like 5)

Down-regulated or lower (83):
ABCE1, AK4, AKR1C3, ANXA3, ATP1B1, C1QBP, CBR3, CD24, CD47, CD93, CDC45, CENPU, CKS1B, CSE1L, CYB561, CYP1B1, EIF5A, EMP1, ENO1, FABP4, FEN1, FKBP1A, FOSL1, GINS1, GPRC5A,
HPRT1, HSPD1, ITGB1BP1, JPT1, KCTD12, KLK6, KLK8, KRT17, KRT6B, LAPTM4B, LDHB, LIMCH1, LPL, LTF, MALL, MAPK1, MCAM, MCM10, MCM2, MCM3, MGAM, MMP12, MTCH2, MYBL2, PAICS,
PCNA, PFKP, PFN2, PGAM1, PGK1, PLAGL1, PLBD1, PNP, PPP1R3C, PSMG1, PUF60, RANBP1, RPIA, RPP38, RRM2, S100A7, SERPINB5, SFN, SLC43A3, SMC1A, SNX10, STAT1, TACSTD2, TFRC, TK1,
TLCD3A, TPM1, TRIP13, TSPAN3, TUBB6, TYMS, XIST, YWHAE
